Set: CPC019 PC3 6H-BRD-A81282034-10.0
Species: Homo sapiens
Database: Enrichr library LINCS L1000 Chem Pert
Set type: genes differentially expressed after treatment with a drug or compound
Resource: https://clue.io/

Up-regulated or higher (25):
- AASS (aminoadipate-semialdehyde synthase)
- AHCYL2 (adenosylhomocysteinase like 2)
- ALDH1A3 (aldehyde dehydrogenase 1 family member A3)
- ALDOB (aldolase, fructose-bisphosphate B)
- BSPRY (B-box and SPRY domain containing)
- CEP97 (centrosomal protein 97)
- DICER1 (dicer 1, ribonuclease III)
- FAM234B (family with sequence similarity 234 member B)
- HSP90B1 (heat shock protein 90 beta family member 1)
- HSPH1 (heat shock protein family H (Hsp110) member 1)
- IGHM (immunoglobulin heavy constant mu)
- KAT7 (lysine acetyltransferase 7)
- KHDRBS3 (KH RNA binding domain containing, signal transduction associated 3)
- MAU2 (MAU2 sister chromatid cohesion factor)
- MELK (maternal embryonic leucine zipper kinase)
- NR4A3 (nuclear receptor subfamily 4 group A member 3)
- NREP (neuronal regeneration related protein)
- PHGDH (phosphoglycerate dehydrogenase)
- POLD4 (DNA polymerase delta 4, accessory subunit)
- PRY (PTPN13 like Y-linked)
- PTK2B (protein tyrosine kinase 2 beta)
- TBPL1 (TATA-box binding protein like 1)
- TJAP1 (tight junction associated protein 1)
- VPS26C (VPS26 endosomal protein sorting factor C)
- ZNF10 (zinc finger protein 10)

Down-regulated or lower (25):
AGPAT1, ARID5B, SPAG7, CYLD, AKIRIN2-AS1, MMP1, CCZ1, CCT8L2, AFF1, CRYZ, KIR3DL1, ATP2B1, AKR1A1, XPO7, ASMT, DCP1A, GRM5, ARSD, HDC, ATF1, NOS3, HNRNPH3, GFI1B, DOCK6, B4GALT7
